Organism: Homo sapiens
Source: Harmonizome dataset Tahoe Therapeutics Tahoe 100M Perturbation Atlas
Set type: drug perturbation
Association: gene-drug perturbation associations by differential expression of gene following drug perturbation
Measurement: gene expression by RNA-seq

Increased expression (100):
SEMA3A, SCD, NLGN1, PDE4D, VIM, TENM3, SEMA3C, ERBB4, NEBL, MMP12, HMGA2, DST, PDGFC, RAB7A, JMJD1C, ANKS1B, ERC1, EEF2, ROBO2, LPP, HDAC9, SLC38A2, DPYD, NRXN3, CTNNA1,
VMP1, YAP1, AHR, RIMS2, CCSER1, ADIPOR2, EHBP1, ANXA1, ANK2, HSP90AB1, AFF4, CEP112, RABGAP1L, VTI1A, CALR, ZSWIM6, ITGBL1, ARID1B, IMMP2L, LRRTM4, OLR1, RPS12, EPHA5, RPS2, WNK1,
TMEM41B, L3MBTL4, FHIT, EGR1, INTS6, RNF213, MAP1B, ANKRD17, XPOT, ACTG1, ZFAND3, PCDH7, NEGR1, HIVEP2, PRR16, TXNRD1, MSRB3, FNIP1, ANKRD12, PCDH9, EXOC4, CMIP, DTNA, LRBA, MYPN,
RPL37A, BCHE, PITPNC1, SLC7A11, WWOX, SYT1, RTN4, ERO1A, R3HDM2, FNDC3B, PEG10, NPC1, AGAP1, CDH12, NFIB, DLC1, CRISPLD1, CAMK2D, TPM3, SMURF2, DSCAM, GJA1, CUX1, ITGB1, ERBIN

Decreased expression (100):
AREG, GAPDH, PTMA, HNRNPA2B1, SLC2A3, H1-0, TOP2A, SMC4, TMSB10, NUCKS1, ARL6IP1, ECT2, CALM2, BIRC3, MYL12B, ATP5F1B, RPS24, RPL8, NDUFV2, TAF1D, SF3B2, KDM3A, RAD21, MARCHF6, NCOR1,
YBX3, CEP192, NCAPD2, BIRC6, PPP2R2A, YBX1, RPL38, RPS21, RPLP1, CNOT2, CENPF, EDN1, LOC112694756, MATR3, BTG3, PJA2, HMGB2, ERRFI1, MIS18BP1, TRMT112, XPO1, RPS6, WDR45B, CKAP5, DEK,
EIF4A2, BIRC2, GNL3, PCNP, PPP1CB, MYL12A, DHX36, RPS16, MDM2, CENPE, NOLC1, RPS15, RPL32, EIF4A1, TPX2, PRKDC, RLF, CPOX, ARID4B, R3HDM1, HSPA5, PNISR, TM4SF1, AP3B1, OGA,
RSL1D1, MAP3K2, TRA2A, CDK19, RPL12, RPL34, AP3S1, TMEM131, DKK1, THOC2, THOC1, NDFIP1, CALM3, VAPA, NPR2, PPP2R5E, SRP72, PRR11, RPLP2, CUBN, NAP1L4, MLLT10, SLC38A1, NDC80, PBK

Gene list: Encorafenib_A-427
Encorafenib perturbation in A-427 cell line (Tahoe Therapeutics)
